Gene set: Overexpression Proliferation Drivers Mammary GSE109326 5
Species: Homo sapiens
Database: Enrichr library RNAseq Automatic GEO Signatures Human
Study: GSE109326
Set type: genes differentially expressed between conditions of a GEO RNA-seq study

Up-regulated or higher (250):
ANO9, CAMSAP3, PSTPIP2, TGFA, ZNF385A, SLC7A8, GJB2, PHLDA3, TM7SF3, LZTS1, EPS8L1, ANXA8, CCDC120, C1orf116, RHOD, FXYD3, TPD52L1, IGFL3, KLK5, LSR, HK2, TP63, PATJ, SFN, PIM1,
ABTB3, RPS6KA1, PRKCZ, FDXR, CBLC, CASZ1, GPR87, F11R, FGFR2, CNKSR1, EPPK1, KDF1, CDH3, NBEAL2, ST6GALNAC2, PLD5, DHRS3, DAPP1, RAPGEFL1, CASP14, ALS2CL, IRF6, ITGB6, ESRP1, SLC3A2,
ARHGAP25, GRAMD2A, ANXA8L1, DMKN, ARHGEF16, SACK1F, CORO1A, SH3BP1, GRHL2, LLGL2, DSCAM, SAA1, IFFO2, ITGB4, CXCL16, CKMT1B, EPCAM, KCNK1, AK4, ELMO3, PRKCH, KLK6, RAB11FIP4, TSPAN1, FAT2,
CDKN1A, TRIM29, MST1R, ST14, CCND2, RASSF6, EPHA1, UPP1, TINAGL1, HR, CDK18, SGPP2, NOTCH1, EPS8L2, FERMT1, BAIAP2L1, ARFGEF3, MBP, PLEKHG3, XDH, MAPK13, ADGRA3, FST, PRRG4, BDKRB2,
SEMA3B, LAD1, TSPAN13, PPP1R14C, CADM4, KRT6B, RAB38, KRT6A, ESRP2, KRTAP10-10, SACK1B, GSDMA, PROM2, HBEGF, GJB3, SPINT2, ADGRG1, KAZN, PTAFR, KRT15, KRT18, CDC42BPG, KRT5, JAG2, ZNF618,
CTSV, DSP, SCNN1A, ANO1, TMEM79, MREG, TENM2, CKMT1A, TP53, KLC3, LRATD2, MOB3B, PLEKHH1, GPRC5A, DEPP1, LAMB3, SH2D3A, HES2, CDH1, BCAM, CRYBG2, SOX15, ABLIM1, EXPH5, CYP4F11,
IER3, PRR5, KLK7, RIMS3, ABCA12, FHOD3, PROSER2, NIBAN1, MAP7, IGSF9, PLEKHA6, ENTPD2, SPATA18, KIAA0040, ELOVL7, IL1A, BICDL1, CXADR, COL17A1, GALNT18, BCL7A, MARVELD3, RTKN, PAK6, ZBED2,
CREG1, NIPAL1, AP1M2, SLC2A9, PARD6G, INPP5D, IL1B, KLK10, NGFR, MDFI, SLC7A5, PPIF, MISP, CDS1, ARHGAP8, PTPRF, GJB5, PERP, MAL2, HOOK1, DAB2IP, ANXA3, ADIRF, FGFBP1, ALDH1A3,
S100A2, TPD52, CYP27B1, TNS4, KCNG1, FEZ1, CSTA, CLCA2, PRSS8, DSC2, ARTN, SFRP1, MYO5B, SOX7, MICAL2, AREG, TFAP2C, KRTAP10-6, WWC1, SDC1, DMTN, TACSTD2, KRT8, LRAT, SACK1H,
KREMEN1, HAS3, DSG3, ARHGEF3, CALML3, CDH4, EPN3, EPAS1, TNFRSF10B, FBXO2, LAMA3, SDCBP2, PKP3, SYK, SPINT1, CDC50B, TMEM265, RAB25, TMEM40, MPZL2, VWA1, S100A14, PTHLH, CELSR2, HOMER2

Down-regulated or lower (250):
ADAM19, CDH11, DOCK4, IGFBP7, ROS1, FOXC2, CH507-42P11.8, DPYSL3, ADAMTS15, HS3ST3B1, MN1, BLMH, COL4A1, PRRX1, ITGA5, ABI3BP, APCDD1L, UGDH, PRR16, MAGED1, TGM2, CCBE1, ORAI2, PTX3, KANK4,
MXD4, MAP3K5, FBLN1, SMIM14, AOX1, NRP1, AMIGO2, RGL1, OMD, MAP1B, HMCN1, PLA2R1, SYT11, LAMB1, CSF1, ADAM9, SERPINE2, PLXDC2, GLIPR1, ABLIM3, PCDH9, HHIP, ACSL1, COL5A2, PLPP3,
FTH1, BIN1, SEPTIN6, RGS4, GREM1, MYPN, VCAN, BICC1, HSPA5, RASA3, SHISAL1, COL8A1, VSTM2L, MFGE8, LOX, CCDC80, COL4A5, MAP1A, CREB3L2, PROS1, NR2F1, DKK3, DSEL, COL1A2, NEGR1,
SYNE1, COL4A2, SHISA9, PIK3R1, EML1, LAMC1, NREP, WNT5B, CYP1B1, SERPINE1, ADAMTS7, VEGFC, TBC1D19, FBXO32, RECK, KCNJ15, ACKR1, SEMA5A, CCN1, HMOX1, IGFBP3, MLPH, NALCN, GADD45B, ITGB5,
LRP1, PDGFC, NID1, LRIG3, CADM3, FBLN5, LRIG1, NEXN, TIPE3, PAG1, DDAH1, TRAM2, SPARC, PKIB, TNS2, SERTAD4, RPS6KA2, CMKLR1, NTN4, ARHGEF40, TMSB4X, S1PR3, MMP19, KANK2, THBS1,
SDC3, PID1, CCN2, COL6A1, IGF2BP3, COL7A1, ABHD2, HRH1, SLIT3, CDH2, GDF5, BPGM, TUBA1A, TNS1, DPYD, ITGA10, MAN1A1, ATP8B1, NAV1, FBN1, IL1R1, FAM167A, AHNAK2, SPOCK1, SERPINH1,
POSTN, PXDN, FBN2, DLC1, KDELR3, OLFML2A, DOCK10, MGLL, GALNT10, F2R, FAP, CHN1, ADGRA2, ANXA6, PRKCA, SHROOM2, LIX1L, SV2A, VIM, CDK14, COL3A1, LTBP1, THY1, DIXDC1, TP53I11,
SLITRK6, TIMP2, PDGFRB, ZEB1, STC2, PRUNE2, TIMP1, AKR1C3, CKAP4, CRACDL, ROR1, OLFML3, PAK3, SH3RF3, ANKH, SEC24D, ADAM12, CMKLR2, TMTC1, DPT, CDKN2B, SLIT2, ARHGAP18, TSC22D3, FHL1,
COL12A1, SNED1, DKK1, ARRDC2, PRSS23, LMO7, FGFR1, DAPK1, CYBRD1, BGN, FSTL1, MAGED2, NTM, FAT4, JADE2, P3H1, FERMT2, NPC2, TFPI, SLC26A2, CD99L2, SRPX, COL6A3, KCNMA1, SYT7,
ATP2B1, UNC5B, FAM114A1, CEMIP, MMP2, SLC17A5, TCN2, ATP8B2, FN1, SERPINF1, PAQR8, CCPG1, ETV1, DCBLD1, FAXDC2, COL1A1, GPNMB, CTSB, IGFBP4, STARD13, REPS2, TNS3, KCNB1, NEBL, CITED2
